Carvedilol
Homo sapiens, Enrichr library LINCS L1000 Chem Pert Consensus Sigs

Set type: genes differentially expressed after treatment with a drug or compound
Resource: https://maayanlab.cloud/sigcom-lincs/#/Download

Up-regulated or higher (245):
ACOT9, ACSF2, ACTB, ADA, ADGRE5, ADGRG2, ADH5, AKR1B10, AKR1C3, ALDH1A1, ALDH3A1, AMACR, ANG, ANXA1, ANXA2, ANXA4, AOC1, AQP9, ASS1, ATG3, BATF3, BCAT1, BPHL, CALHM2, CALML5,
CAPN2, CARHSP1, CASP7, CD320, CD48, CD58, CD9, CDC20, CDCA4, CDKN3, CDO1, CFB, CFH, CFI, CGRRF1, CHN2, CHP1, CLDN3, CLIC5, CLU, CNIH4, COA3, COCH, COG2, COMMD8,
COX5B, CPVL, CRABP1, CRIP1, CSRP1, CST3, CSTA, CX3CR1, CXCL14, DAPK1, DAZAP2, DEFB1, DLD, DMAC2L, DNAJB9, DNAJC12, DYNLT3, ECI2, EGR2, EIF4EBP1, ELF3, EMP3, EMX2, ENPP1, ERH,
ESD, ESR1, EVI2A, FCGR2B, FMOD, FOXA2, FRZB, FXYD1, GALNT6, GATA6, GATM, GJA1, GMPR, GNLY, GPR65, GPRC5A, GRIA2, GSTO1, GTF3A, HBB, HILPDA, HMGCS1, HOPX, HOXB2, HOXB6,
HOXB7, HSPA2, HSPB8, HTRA1, IFI27, IFIT1, IFIT2, IFIT3, IFIT5, IFITM1, IFITM2, IFITM3, IGFBP2, IL15, IL1RN, IL32, INSIG1, ITGB1BP1, JUND, KLK10, KLK6, KRT1, KRT2, KRT23, L1TD1,
LAMP5, LEFTY1, LGALS1, LGALS2, LGALS3, LIPT1, LPAR1, LRRC17, LSM1, LSM12, LST1, LY86, LYRM1, LYRM4, MAOB, MAT2B, MDK, MKNK1, MMP7, MMP9, MRPL22, MSMO1, MT1E, MYL12A, MYRF,
NAT1, NCF2, NDUFA3, NEDD9, NR0B1, NSG1, NSL1, OAS1, OASL, PAGE4, PCSK1N, PDE4A, PDLIM1, PGAM1, PLA2G2A, PLAAT3, PLAC8, PLIN2, PNP, POLE2, POLR1D, POMP, PRDX4, PSMA3, PSTPIP2,
PTGDS, PTGIS, QRSL1, RAB20, RAB8B, RABEPK, RBM3, RBP1, RBP4, RETREG1, RFK, RGCC, RHOB, RHOC, RNASE1, RNF167, RPA3, RPL39L, S100A6, SALL1, SAR1B, SAT1, SCG2, SCGB1D2, SCGB2A1,
SCGB2A2, SERPINA1, SERPINA5, SERPINB9, SF3A2, SHTN1, SKP1, SLC39A8, SNAP25, SNX10, SORD, SPON1, SPP1, SRC, STK38L, SYBU, SYT1, TAGLN2, TANK, TCEAL9, TGFBI, TIMM17A, TIMM9, TIMP1, TJP2,
TMBIM1, TMEM176A, TMEM176B, TPM4, TPSAB1, TPSB2, TRAPPC3, TRIP6, TUBA1A, TUBB2A, TUBB2B, TWIST1, TXNDC9, UCHL1, UGDH, UGP2, UNC50, UPP1, WFDC2, ZCCHC10

Down-regulated or lower (244):
ABCA1, ABCC5, ACAA1, ACADVL, ACTG2, ADAMTS1, ADGRG6, AKAP9, AKR7A2, ALDH18A1, ARGLU1, ARHGAP32, ASPH, ATAD2, ATP1A1, ATP8A1, ATXN7, AUTS2, BCL2L2, BCLAF1, BRD2, BST2, BTAF1, BTBD3, CAPRIN2,
CCNE2, CCNL1, CCNL2, CD40, CD59, CD82, CHD4, COL9A3, CREB3L2, CRISP3, CRISPLD2, CSGALNACT1, CTDSPL, CXADR, CXCL12, CXCL9, CYP4B1, DACT1, DDR2, DDX21, DDX42, DHX29, DLC1, DLG5, DMXL2,
DNAJC9, DOCK9, DST, EFHC1, EFNB2, EHD3, EIF3A, EIF4G1, EIF4G3, ELF5, ESYT1, FABP4, FAM111A, FCN3, FHL1, FHOD3, FOSB, FUBP1, FYB1, GABRE, GAREM1, GGA1, GLG1, GNA11, GNG11,
GOLGA8A, GOLGB1, HERC1, HERC2, HLA-DQA1, HMBOX1, HMGN1, HNRNPA1, HNRNPM, ID1, IGSF3, INSR, ITGA6, ITM2A, JAK1, KCNK3, KCNN3, KIF2C, KLHL21, KMT5B, KRT13, KRT19, KRT7, L1CAM, LIMCH1,
LOXL2, LTBP3, LUC7L3, LXN, MAF, MAGEA12, MAGEA3, MAGEA6, MCM3AP, MFSD1, MGP, MICAL1, MPO, MRC2, MRPS16, MS4A3, MYLK, NBPF10, NCAM1, NCOA1, NDN, NDNF, NFATC3, NKTR, NOTCH2NLA,
NPDC1, NRP1, NXF1, OBSL1, OGT, P2RX5, P4HB, PABPC3, PAN2, PAXBP1, PBX3, PCDH17, PCNT, PDCD6IP, PDE4DIP, PDZRN3, PFKP, PHACTR2, PHIP, PIEZO1, PIGG, PLK2, PMP22, PNISR, PNN,
POSTN, POU2AF1, PPFIA1, PPOX, PRG2, PROM1, PRPF8, PRRC2B, PRTN3, PSCA, PSMB5, PXDN, RARRES1, RASA4, RBM5, RHOBTB3, ROBO1, RPL10, RPS4Y1, RSRP1, SFRP1, SGK1, SH3BP4, SHC1, SIK1,
SKAP2, SLC22A4, SLC25A37, SLC35E2B, SLC6A14, SLIT2, SMAD1, SMARCA1, SMARCA2, SMC1A, SNAI2, SOBP, SON, SOX11, SRPX, SRSF6, STAP2, STAT1, STC1, STUB1, STX16, SUSD6, SYNM, TAF1D, TAL1,
TBC1D4, TBX3, TCFL5, TENT5A, TFRC, THSD7A, TIMP3, TLE4, TM9SF2, TP63, TPM2, TPTE, TRIM24, TRIM44, TRIP12, TTC3, TTN, TUG1, UBE2G2, UBE4A, UBR5, UNC13B, USO1, USP47, VAMP1,
VCL, VCP, VDAC2, VPS13B, WDR6, WNT5A, WSB1, YME1L1, ZBTB16, ZBTB40, ZC3H7A, ZCCHC14, ZNF331, ZNF512B, ZNF586, ZNF654, ZNF692, ZNF83, ZSWIM8
